Organism: Homo sapiens
Source: Enrichr library LINCS L1000 Chem Pert
Set type: genes differentially expressed after treatment with a drug or compound
Resource: https://clue.io/

Up-regulated or higher (57):
ACBD3, ADAM17, ADAM20, AKT1, ALDH4A1, ANGPT2, ANKRA2, ANXA2P2, APOE, ARFGAP1, ATP5PD, ATP6V1A, AURKA, CACYBP, CAP2, CCND1, CD8B, CDC20, CDKL3, CDKN2D, CHRNA2, CLEC16A, CMPK1, CORO1A, CPNE3,
CRYGA, CRYGB, CRYGC, DHRS12, DKFZP434A062, DPF2, DPT, DTX2, FOXN3, GATA3, HACD3, ICAM3, IDS, IFT122, IL16, ITPK1, KCNH6, KLHL26, NAV2, NOSIP, NPM1, NRG1, PPP2R5D, PROS1, PTPN12,
PYCR3, REEP4, SYNE2, SYTL2, TBC1D1, ZNF787, ZNHIT3

Down-regulated or lower (13):
DSP DYNLL1 APC2 ADD3 BMP7 AMDHD2 DMTF1 BTG3 RAB11FIP2 ALDH6A1 RUVBL1 SEC22B ADCY2

Gene set: CPC006 A375 6H-BRD-K53903639-80.0
